Organism: Homo sapiens
Source: Enrichr library LINCS L1000 Chem Pert
Set type: genes differentially expressed after treatment with a drug or compound
Resource: https://clue.io/

Up-regulated or higher (66):
ADGRL4, ALDH3A2, ALOX5AP, ASAP2, BAG3, BNIP3, BTN3A3, COCH, CTTN, DCAF11, DPF2, DTNA, EXT1, GPC1, GRM4, HAUS5, HAVCR1, HUNK, HUS1, IFNGR1, IL16, IL22RA1, IQCH, KAT6B, KAT8,
KCNQ2, L1CAM, LGI1, LSM14A, MRM1, MYO10, NFKBIE, NOX4, NPHP4, NQO2, NR0B1, NR0B2, NR4A2, PATJ, PLSCR2, PLXDC1, POLR1HASP, PPFIBP1, PPIA, PPP1R14B, PRDX3, PRX, RFPL2, RFX1, RIMS2,
RTN3, SLC29A1, SLC30A10, SLC38A6, SYNRG, TM4SF1, TNPO2, VEGFA, ZFAND5, ZNF329, ZNF33B, ZNF839, ZNF84, ZNRF4, ZP2, ZRSR2

Down-regulated or lower (66):
- ABCA5 (ATP binding cassette subfamily A member 5)
- ADAMTS2 (ADAM metallopeptidase with thrombospondin type 1 motif 2)
- ADD3 (adducin 3)
- ADGRB3 (adhesion G protein-coupled receptor B3)
- AGL (amylo-alpha-1,6-glucosidase and 4-alpha-glucanotransferase)
- AIMP2 (aminoacyl tRNA synthetase complex interacting multifunctional protein 2)
- ALDH3B1 (aldehyde dehydrogenase 3 family member B1)
- ALDH6A1 (aldehyde dehydrogenase 6 family member A1)
- AMZ2 (archaelysin family metallopeptidase 2)
- AP3S2 (adaptor related protein complex 3 subunit sigma 2)
- APOC4 (apolipoprotein C4)
- ASGR2 (asialoglycoprotein receptor 2)
- ATXN7L1 (ataxin 7 like 1)
- BABAM2 (BRISC and BRCA1 A complex member 2)
- BLK (BLK proto-oncogene, Src family tyrosine kinase)
- BLOC1S1 (biogenesis of lysosomal organelles complex 1 subunit 1)
- BMP1 (bone morphogenetic protein 1)
- BRCA2 (BRCA2 DNA repair associated)
- CALM1 (calmodulin 1)
- CAPRIN2 (caprin family member 2)
- CASP2 (caspase 2)
- CCDC25 (coiled-coil domain containing 25)
- CCDC33 (coiled-coil domain containing 33)
- CCHCR1 (coiled-coil alpha-helical rod protein 1)
- CCL5 (C-C motif chemokine ligand 5)
- CD55 (CD55 molecule (Cromer blood group))
- CD59 (CD59 molecule (CD59 blood group))
- CEACAM5 (CEA cell adhesion molecule 5)
- CELSR3 (cadherin EGF LAG seven-pass G-type receptor 3)
- CIB2 (calcium and integrin binding family member 2)
- CLDN18 (claudin 18)
- CLEC4M (C-type lectin domain family 4 member M)
- CSTF1 (cleavage stimulation factor subunit 1)
- CYP1A1 (cytochrome P450 family 1 subfamily A member 1)
- CYP2A7 (cytochrome P450 family 2 subfamily A member 7)
- CYP4B1 (cytochrome P450 family 4 subfamily B member 1)
- DDR1 (discoidin domain receptor tyrosine kinase 1)
- DEPDC5 (DEP domain containing 5, GATOR1 subcomplex subunit)
- DHRS12 (dehydrogenase/reductase 12)
- DIAPH2-AS1 (DIAPH2 antisense RNA 1)
- DNAH6 (dynein axonemal heavy chain 6)
- DNAJC22 (DnaJ heat shock protein family (Hsp40) member C22)
- DYNC2LI1 (dynein cytoplasmic 2 light intermediate chain 1)
- EEF1D (eukaryotic translation elongation factor 1 delta)
- EHD1 (EH domain containing 1)
- EHMT1 (euchromatic histone lysine methyltransferase 1)
- EIF1AX (eukaryotic translation initiation factor 1A X-linked)
- EPHA3 (EPH receptor A3)
- ESRRA (estrogen related receptor alpha)
- ETHE1 (ETHE1 persulfide dioxygenase)
- F11R (F11 receptor)
- FXYD5 (FXYD domain containing ion transport regulator 5)
- GAB2 (GRB2 associated binding protein 2)
- GABRR2 (gamma-aminobutyric acid type A receptor subunit rho2)
- GCAT (glycine C-acetyltransferase)
- GGA1 (golgi associated, gamma adaptin ear containing, ARF binding protein 1)
- GNA11 (G protein subunit alpha 11)
- HCG4 (HLA complex group 4)
- HESX1 (HESX homeobox 1)
- HRK (harakiri, BCL2 interacting protein)
- IL13RA1 (interleukin 13 receptor subunit alpha 1)
- KDELR2 (KDEL endoplasmic reticulum protein retention receptor 2)
- OXA1L (OXA1L mitochondrial inner membrane insertase)
- PRKAR1B (protein kinase cAMP-dependent type I regulatory subunit beta)
- TIPARP (TCDD inducible poly(ADP-ribose) polymerase)
- TOP2A (DNA topoisomerase II alpha)

Set: CPC013 HA1E 6H-BRD-K89558221-10.0
